CA-38-JF31_1uM
Homo sapiens, Harmonizome dataset NIBR DRUG-seq U2OS MoA Box Gene Expression Profiles

Dose=1uM, Novolactone, covalent HSP70 inhibitor targeting HSPA1A, HSPA4, HSPA8 (Novartis, 146680908)

Link: https://pubchem.ncbi.nlm.nih.gov/compound/146680908
Set type: drug perturbation
Association: gene-drug perturbation associations by differential expression of gene following drug perturbation
Measurement: gene expression by RNA-seq

Increased expression (1):
RPL28

Decreased expression (2):
LRRC37B, NFKBIA
